# CPC014 VCAP 6H-BRD-K07061353-10.0

Organism: Homo sapiens
Source: Enrichr library LINCS L1000 Chem Pert
Set type: genes differentially expressed after treatment with a drug or compound
Resource: https://clue.io/

Up-regulated or higher (82):
- RITA1 (RBPJ interacting and tubulin associated 1)
- RRP8 (ribosomal RNA processing 8)
- ALG12 (ALG12 alpha-1,6-mannosyltransferase)
- RBM15B (RNA binding motif protein 15B)
- HSP90B1 (heat shock protein 90 beta family member 1)
- MELK (maternal embryonic leucine zipper kinase)
- STIMATE (STIM activating enhancer)
- ASAP2 (ArfGAP with SH3 domain, ankyrin repeat and PH domain 2)
- DHX38 (DEAH-box helicase 38)
- ADD3 (adducin 3)
- UBE3B (ubiquitin protein ligase E3B)
- DICER1 (dicer 1, ribonuclease III)
- A4GALT (alpha 1,4-galactosyltransferase (P1PK blood group))
- AHR (aryl hydrocarbon receptor)
- NEU2 (neuraminidase 2)
- MLX (MAX dimerization protein MLX)
- ASRGL1 (asparaginase and isoaspartyl peptidase 1)
- LMAN1L (lectin, mannose binding 1 like)
- PDE6G (phosphodiesterase 6G)
- DUSP10 (dual specificity phosphatase 10)
- ZNHIT6 (zinc finger HIT-type containing 6)
- C2CD5 (C2 calcium dependent domain containing 5)
- EPS15 (epidermal growth factor receptor pathway substrate 15)
- IL22RA1 (interleukin 22 receptor subunit alpha 1)
- HSPH1 (heat shock protein family H (Hsp110) member 1)
- ZNHIT2 (zinc finger HIT-type containing 2)
- DVL1 (dishevelled segment polarity protein 1)
- SRCAP (Snf2 related CREBBP activator protein)
- SPINK2 (serine peptidase inhibitor Kazal type 2)
- TBC1D1 (TBC1 domain family member 1)
- WSB2 (WD repeat and SOCS box containing 2)
- BSPRY (B-box and SPRY domain containing)
- RPA1 (replication protein A1)
- HBB (hemoglobin subunit beta)
- GRID2 (glutamate ionotropic receptor delta type subunit 2)
- FNBP1 (formin binding protein 1)
- CTBP2 (C-terminal binding protein 2)
- EDA2R (ectodysplasin A2 receptor)
- CLCNKB (chloride voltage-gated channel Kb)
- SERPINB13 (serpin family B member 13)
- KIF18B (kinesin family member 18B)
- ARID5A (AT-rich interaction domain 5A)
- REEP4 (receptor accessory protein 4)
- FTSJ1 (FtsJ RNA 2'-O-methyltransferase 1)
- NREP (neuronal regeneration related protein)
- HAVCR1 (hepatitis A virus cellular receptor 1)
- LHX1 (LIM homeobox 1)
- CD80 (CD80 molecule)
- PRPSAP2 (phosphoribosyl pyrophosphate synthetase associated protein 2)
- PPP1R7 (protein phosphatase 1 regulatory subunit 7)
- KBTBD2 (kelch repeat and BTB domain containing 2)
- NPEPL1 (aminopeptidase like 1)
- CBFA2T2 (CBFA2/RUNX1 partner transcriptional co-repressor 2)
- AURKA (aurora kinase A)
- NQO2 (N-ribosyldihydronicotinamide:quinone dehydrogenase 2)
- COL11A2 (collagen type XI alpha 2 chain)
- POU4F2 (POU class 4 homeobox 2)
- ARHGEF18 (Rho/Rac guanine nucleotide exchange factor 18)
- PKLR (pyruvate kinase L/R)
- COPS8 (COP9 signalosome subunit 8)
- HNRNPA3 (heterogeneous nuclear ribonucleoprotein A3)
- COPS7B (COP9 signalosome subunit 7B)
- EML3 (EMAP like 3)
- H2BC8 (H2B clustered histone 8)
- GFAP (glial fibrillary acidic protein)
- MTMR7 (myotubularin related protein 7)
- RREB1 (ras responsive element binding protein 1)
- JUN (Jun proto-oncogene, AP-1 transcription factor subunit)
- ZNF79 (zinc finger protein 79)
- C5 (complement C5)
- ZNF783 (zinc finger protein 783)
- CENPC (centromere protein C)
- SLC25A4 (solute carrier family 25 member 4)
- MT1G (metallothionein 1G)
- ATRAID (all-trans retinoic acid induced differentiation factor)
- SOX11 (SRY-box transcription factor 11)
- ATG4B (autophagy related 4B cysteine peptidase)
- NPY (neuropeptide Y)
- ZNF586 (zinc finger protein 586)
- WNT7A (Wnt family member 7A)
- FERMT2 (FERM domain containing kindlin 2)
- ZNHIT3 (zinc finger HIT-type containing 3)

Down-regulated or lower (21):
LINC01565, GABRA4, EHD1, ZNF451, ARID5B, RFX5, CMA1, USP22, KDELR2, ABLIM1, CNOT4, ATXN7L1, FAM120A, ASMT, AQP1, CHMP6, ALDH4A1, CCND3, EED, CD84, CD3E
